Gene list: (S)-Crizotinib_CHP-212
Species: Homo sapiens
Database: Harmonizome dataset Tahoe Therapeutics Tahoe 100M Perturbation Atlas
Description: (S)-Crizotinib perturbation in CHP-212 cell line (Tahoe Therapeutics)
Set type: drug perturbation
Association: gene-drug perturbation associations by differential expression of gene following drug perturbation
Measurement: gene expression by RNA-seq

Increased expression (100):
- GBE1 (1,4-alpha-glucan branching enzyme 1)
- MEF2A (myocyte enhancer factor 2A)
- AKAP12 (A-kinase anchoring protein 12)
- FAM13A (family with sequence similarity 13 member A)
- PTPRD (protein tyrosine phosphatase receptor type D)
- HSP90AB1 (heat shock protein 90 alpha family class B member 1)
- LIMCH1 (LIM and calponin homology domains 1)
- UBR5 (ubiquitin protein ligase E3 component n-recognin 5)
- DTNA (dystrobrevin alpha)
- GULP1 (GULP PTB domain containing engulfment adaptor 1)
- MACF1 (microtubule actin crosslinking factor 1)
- PCBP2 (poly(rC) binding protein 2)
- REV3L (REV3 like, DNA directed polymerase zeta catalytic subunit)
- ZNF292 (zinc finger protein 292)
- SLITRK6 (SLIT and NTRK like family member 6)
- NPM1 (nucleophosmin 1)
- BNIP3L (BCL2 interacting protein 3 like)
- VEGFA (vascular endothelial growth factor A)
- RBPJ (recombination signal binding protein for immunoglobulin kappa J region)
- NAMPT (nicotinamide phosphoribosyltransferase)
- ACSL3 (acyl-CoA synthetase long chain family member 3)
- PTPRM (protein tyrosine phosphatase receptor type M)
- ASCC3 (activating signal cointegrator 1 complex subunit 3)
- SCN9A (sodium voltage-gated channel alpha subunit 9)
- NFAT5 (nuclear factor of activated T cells 5)
- ITPRID2 (ITPR interacting domain containing 2)
- ZNF148 (zinc finger protein 148)
- FNDC3B (fibronectin type III domain containing 3B)
- ASPH (aspartate beta-hydroxylase)
- PCDH9 (protocadherin 9)
- HSP90AA1 (heat shock protein 90 alpha family class A member 1)
- BCAT1 (branched chain amino acid transaminase 1)
- MSI2 (musashi RNA binding protein 2)
- PGK1 (phosphoglycerate kinase 1)
- THSD4 (thrombospondin type 1 domain containing 4)
- AHR (aryl hydrocarbon receptor)
- SOS1 (SOS Ras/Rac guanine nucleotide exchange factor 1)
- XRN1 (5'-3' exoribonuclease 1)
- ATXN1 (ataxin 1)
- PLOD2 (procollagen-lysine,2-oxoglutarate 5-dioxygenase 2)
- RNF145 (ring finger protein 145)
- CENPF (centromere protein F)
- P4HB (prolyl 4-hydroxylase subunit beta)
- NBEA (neurobeachin)
- CTNNA1 (catenin alpha 1)
- NRG1 (neuregulin 1)
- NDRG1 (N-myc downstream regulated 1)
- DPH6 (diphthamine biosynthesis 6)
- SLC2A3 (solute carrier family 2 member 3)
- CDH13 (cadherin 13)
- FLNB (filamin B)
- PKM (pyruvate kinase M1/2)
- ADGRB3 (adhesion G protein-coupled receptor B3)
- ZNF638 (zinc finger protein 638)
- PAPOLA (poly(A) polymerase alpha)
- HELZ (helicase with zinc finger)
- RAD51B (RAD51 paralog B)
- TOP1 (DNA topoisomerase I)
- VCAN (versican)
- DIAPH2 (diaphanous related formin 2)
- LSAMP (limbic system associated membrane protein)
- SFTPA2 (surfactant protein A2)
- LDHA (lactate dehydrogenase A)
- SPTBN1 (spectrin beta, non-erythrocytic 1)
- CAMK1D (calcium/calmodulin dependent protein kinase ID)
- TTC3 (tetratricopeptide repeat domain 3)
- LINGO2 (leucine rich repeat and Ig domain containing 2)
- AGAP1 (ArfGAP with GTPase domain, ankyrin repeat and PH domain 1)
- PIAS2 (protein inhibitor of activated STAT 2)
- ATM (ATM serine/threonine kinase)
- COPA (coat protein complex I subunit alpha)
- INSIG2 (insulin induced gene 2)
- CADM1 (cell adhesion molecule 1)
- SMYD3 (SET and MYND domain containing 3)
- SERPINE1 (serpin family E member 1)
- PEAK1 (pseudopodium enriched atypical kinase 1)
- DST (dystonin)
- AKAP13 (A-kinase anchoring protein 13)
- PICALM (phosphatidylinositol binding clathrin assembly protein)
- ST6GALNAC3 (ST6 N-acetylgalactosaminide alpha-2,6-sialyltransferase 3)
- ESYT2 (extended synaptotagmin 2)
- IGFBP3 (insulin like growth factor binding protein 3)
- FXR1 (FMR1 autosomal homolog 1)
- MYCBP2 (MYC binding protein 2)
- ENO1 (enolase 1)
- PLAT (plasminogen activator, tissue type)
- TANC2 (tetratricopeptide repeat, ankyrin repeat and coiled-coil containing 2)
- B2M (beta-2-microglobulin)
- PLEKHA2 (pleckstrin homology domain containing A2)
- EZR (ezrin)
- HSPD1 (heat shock protein family D (Hsp60) member 1)
- H1-3 (H1.3 linker histone, cluster member)
- KDM6A (lysine demethylase 6A)
- UBA6 (ubiquitin like modifier activating enzyme 6)
- ZBTB20 (zinc finger and BTB domain containing 20)
- SMAD3 (SMAD family member 3)
- EXOC4 (exocyst complex component 4)
- EGLN1 (egl-9 family hypoxia inducible factor 1)
- MAML2 (mastermind like transcriptional coactivator 2)
- TBL1XR1 (TBL1X/Y related 1)

Decreased expression (100):
- IGF2 (insulin like growth factor 2)
- COL1A1 (collagen type I alpha 1 chain)
- PTMA (prothymosin alpha)
- DDX1 (DEAD-box helicase 1)
- FMN1 (formin 1)
- ACTG1 (actin gamma 1)
- TPST1 (tyrosylprotein sulfotransferase 1)
- LGR5 (leucine rich repeat containing G protein-coupled receptor 5)
- COL3A1 (collagen type III alpha 1 chain)
- TPT1 (tumor protein, translationally-controlled 1)
- RPL38 (ribosomal protein L38)
- DDX5 (DEAD-box helicase 5)
- EXT1 (exostosin glycosyltransferase 1)
- RIGI (RNA sensor RIG-I)
- RPLP1 (ribosomal protein lateral stalk subunit P1)
- VCL (vinculin)
- RPL19 (ribosomal protein L19)
- CANX (calnexin)
- HIF1A (hypoxia inducible factor 1 subunit alpha)
- GLCCI1 (glucocorticoid induced 1)
- ARID5B (AT-rich interaction domain 5B)
- LPIN1 (lipin 1)
- RPS6 (ribosomal protein S6)
- FRMD4A (FERM domain containing 4A)
- SIK2 (salt inducible kinase 2)
- HAND2 (heart and neural crest derivatives expressed 2)
- RPS24 (ribosomal protein S24)
- HMGB2 (high mobility group box 2)
- UNC5C (unc-5 netrin receptor C)
- AOPEP (aminopeptidase O (putative))
- GAPDH (glyceraldehyde-3-phosphate dehydrogenase)
- RPL34 (ribosomal protein L34)
- TANC1 (tetratricopeptide repeat, ankyrin repeat and coiled-coil containing 1)
- ZSWIM6 (zinc finger SWIM-type containing 6)
- NCOA7 (nuclear receptor coactivator 7)
- RNF213 (ring finger protein 213)
- TRIB2 (tribbles pseudokinase 2)
- HSPA5 (heat shock protein family A (Hsp70) member 5)
- RPL32 (ribosomal protein L32)
- NME2 (NME/NM23 nucleoside diphosphate kinase 2)
- NT5C2 (5'-nucleotidase, cytosolic II)
- RPL35A (ribosomal protein L35a)
- IGFBP4 (insulin like growth factor binding protein 4)
- FBXO34 (F-box protein 34)
- PPM1D (protein phosphatase, Mg2+/Mn2+ dependent 1D)
- CDC27 (cell division cycle 27)
- RPL26 (ribosomal protein L26)
- RBM39 (RNA binding motif protein 39)
- RPL28 (ribosomal protein L28)
- NFE2L2 (NFE2 like bZIP transcription factor 2)
- APPBP2 (amyloid beta precursor protein binding protein 2)
- HNRNPH1 (heterogeneous nuclear ribonucleoprotein H1)
- IER3 (immediate early response 3)
- ZNF804A (zinc finger protein 804A)
- TTC17 (tetratricopeptide repeat domain 17)
- KIF21A (kinesin family member 21A)
- PDZRN3 (PDZ domain containing ring finger 3)
- ADARB1 (adenosine deaminase RNA specific B1)
- DDX17 (DEAD-box helicase 17)
- CFDP1 (chromatin remodeling protein CFDP1)
- NPLOC4 (NPL4 homolog, ubiquitin recognition factor)
- SCLT1 (sodium channel and clathrin linker 1)
- PDE10A (phosphodiesterase 10A)
- GRK5 (G protein-coupled receptor kinase 5)
- PLPP1 (phospholipid phosphatase 1)
- BMERB1 (bMERB domain containing 1)
- CCND1 (cyclin D1)
- SOD2 (superoxide dismutase 2)
- GNAS (GNAS complex locus)
- FBXL20 (F-box and leucine rich repeat protein 20)
- EIF3A (eukaryotic translation initiation factor 3 subunit A)
- TBX2 (T-box transcription factor 2)
- PRKAR1A (protein kinase cAMP-dependent type I regulatory subunit alpha)
- PNRC1 (proline rich nuclear receptor coactivator 1)
- FNDC3A (fibronectin type III domain containing 3A)
- THBS1 (thrombospondin 1)
- AKT3 (AKT serine/threonine kinase 3)
- LMNA (lamin A/C)
- GPATCH8 (G-patch domain containing 8)
- ADAMTS9 (ADAM metallopeptidase with thrombospondin type 1 motif 9)
- RAB21 (RAB21, member RAS oncogene family)
- SMCHD1 (structural maintenance of chromosomes flexible hinge domain containing 1)
- RPS27 (ribosomal protein S27)
- PRRC2C (proline rich coiled-coil 2C)
- EDEM3 (ER degradation enhancing alpha-mannosidase like protein 3)
- CLTC (clathrin heavy chain)
- PRSS12 (serine protease 12)
- SYNPO2 (synaptopodin 2)
- UBE2O (ubiquitin conjugating enzyme E2 O)
- PARP14 (poly(ADP-ribose) polymerase family member 14)
- ZNF609 (zinc finger protein 609)
- ABL2 (ABL proto-oncogene 2, non-receptor tyrosine kinase)
- PMP22 (peripheral myelin protein 22)
- NUFIP2 (nuclear FMR1 interacting protein 2)
- PELO (pelota mRNA surveillance and ribosome rescue factor)
- ARF1 (ARF GTPase 1)
- PLCB1 (phospholipase C beta 1)
- SMARCE1 (SWI/SNF related BAF chromatin remodeling complex subunit E1)
- MDM2 (MDM2 proto-oncogene)
- RPL6 (ribosomal protein L6)
